Gene set: BRD-K45421483
Species: Homo sapiens
Database: Harmonizome dataset LINCS L1000 CMAP Chemical Perturbation Consensus Signatures
Set type: small molecule perturbation
Association: gene-small molecule associations by differential expression of gene following small molecule perturbation
Measurement: gene expression by L1000 assay

Increased expression (278):
MSRA HAO2 VPS53 PNRC1 CCRL2 PHYHIP UGT2B28 SLC8A2 HILPDA AAK1 F2RL2 ATG7 KMO P2RY14 HOXA4 ICAM1 HJURP GBA3 FAM13A SLC25A38 KCNA4 SLC22A11 ART4 TMEM144 FMO4
DENND2D MCTP1 OR2W1 CUBN COX6A1 CACNB2 WDR45B TEX15 RSL1D1 DIPK2B NEUROD6 SLC12A3 CSF2RB FOXN2 ADGRA3 PTMA CCL2 TNFSF18 PRG2 GOLGA6A HOXA5 JAKMIP2 FLI1 CXCR6 PTEN
BBOX1 KRTAP4-7 MDM4 NDUFA1 WHR1 HECW1 PLIN2 RAPGEF5 TEX10 PDK1 GIPC2 SNRPF ABCB1 TMEM176A MPL PADI2 GABRA1 GDNF HS1BP3 PDZK1IP1 HPGDS ACE2 FPR3 CERS6 ATF6
SLC17A1 A2M HMGA2 PCBP2 PELI2 FLT1 OLA1 SEPTIN4 PFN1 CD164 GHITM RAPGEF4 TBCE MMP8 SNAP91 H2BC3 LINC00339 TMPO FAR2 LONRF3 ANKRD34C ATP5MC2 BTBD8 TNFRSF10D BSN
MAPK13 PECR CYSLTR2 RNF128 DYNC1I2 RHOB TRADD YWHAH ACVR2B-AS1 ATP5PD OSTM1 SPRING1 RENBP ETFA PARM1 STARD13 KLF8 RGL1 SLC17A3 GNS MRPS22 IFNA7 ATP5ME LTA4H SCGB1D1
PCGF3 P2RX4 TNFSF10 PLEKHO2 C1orf115 SCCPDH PSMB6 OR7A5 DNM3 CD5L SERTAD3 MYCT1 COPG1 NIPSNAP3B MANBA TXNRD1 CBLN1 CDH3 DDAH1 RNF122 MS4A3 CYP19A1 DHDDS PLPBP CYP17A1
RNF130 CD59 EEF1B2 AIF1 LITAF OR52A1 RHOH BDH1 SLC22A2 LDB2 HHEX CEACAM6 FKBP15 GH1 EIF3M EYA3 RTF2 RCAN3 GTF2H1 SLAMF8 SLC47A1 HPCAL4 SEC14L5 SYT2 KIF5A
CORO1C DYSF RNF185 GLA GABRD ATP5F1C EIF3K APOBEC1 RAB32 ZNF394 GPR52 NQO2 ABHD17B ZNF529 AKR1A1 PSMD8 KLF3 PLD1 ARPP21 TXN MCM2 SENP7 GPR65 CXCL10 ARPC3
RPL27A ARHGAP15 ZC3H7B CCL20 CACNA1I PDCD5 PTGS1 GAB1 SPRYD7 SERPINI1 THRAP3 MMP26 HLA-DQA1 PDCD1LG2 MYL6 TTC22 ARHGAP32 SLC13A1 PLCL1 NUTF2 RSRC2 APIP ITM2B CHP1 IFNA14
C1QBP ARSB EPX ARPC2 TPX2 IFFO1 GRPEL1 CAVIN2 SPINT2 HNRNPL OSTF1 ALDH2 CD163 SKAP2 RPL26 PPP2CA BEX1 SERPINB9 PTPRB ARMCX1 COQ10B THSD7A BMX RBMS1 DYNC1I1
AJAP1 KLRB1 CHMP2A ZNF345 LCP2 PCSK2 ACOX2 FMO1 FGL2 NDUFAB1 SNRPE DGKE EIF4EBP1 PIN4 IDI2-AS1 PCDHGB5 SP140L AGAP1 SELE APOE SIGLEC5 LILRB4 GIMAP5 MAS1 GAL
PSMD14 ZNF507 PUM1

Decreased expression (281):
CCN5, ANPEP, TSSK1B, MROH7, TMPRSS2, ZNF606, UPK1B, NKX3-1, PANK2, UBOX5, KLK2, SHCBP1L, BRDT, USP20, RGS14, ACTL7B, PDXK, VGLL3, OXT, POLD2, MXRA7, AKR1C2, DZANK1, FNDC8, COL16A1,
GAPDHS, PTGES, STK11, POU3F4, SMAD6, XYLT2, CCDC70, PDE9A, ADAM29, SKIC2, SEPTIN7, COASY, EXTL3, KCTD17, B4GALT2, GNAT1, DECR1, DNASE1, ZDHHC8BP, CYLC2, CETN3, DESI1, LPAR2, ERMP1, PLEKHF1,
RS1, CCDC134, FMNL1, CSNK2A1, GOSR1, KLK3, DDX4, DNAH17, S100A4, NUP93, COLGALT1, DPYSL3, STK3, BRD9, MTOR, EEF1AKMT2, GNGT1, NKX6-1, ADRB1, DLX4, FBLN1, STARD7, TRAPPC8, TSC22D4, FAM168B,
PIWIL2, LFNG, GOLM1, MYH13, ARHGAP28, DMRT1, PDHA2, PRRX2, PRSS21, SIM2, MN1, RUNX3, CSK, LTA, CENPB, IFNW1, MTMR1, COMP, PSME4, DPEP3, TPSD1, MAP3K4, POLG2, SHOX2, AKT1,
LCN1, TGM1, RHBDD3, ZNF14, DKKL1, SOX30, RPS2, GJA8, ZNF613, SMCO4, TTC4, PDIA2, WDR41, ANKRD7, MRM2, PRSS50, OXCT2, P3H1, RHOBTB3, RPS6KB2, DHX34, PSMD5, INS, IGSF3, TSBP1,
ELAC2, RSAD1, PWP2, RECQL5, PPIA, CACNG4, CC2D1A, ACSBG2, INTS8, ODAM, SOX1, AFG2B, CDC14B, MRC2, CRYBA2, PIN1P1, HOXC13, HOXD11, LRCH4, ELN, MAD1L1, SLC4A2, FGF18, ANP32B, HOXD10,
ADO, KLK11, HOXD9, ZNF266, ZNF79, HOXD3, FSCN2, TP53BP1, ERCC2, HNF1B, IRF4, SLC13A4, ZNF177, NCAPD3, BCAS3, KRT17, LCMT2, ATMIN, ASTE1, GALR2, PCDHGB4, PDIA5, RLN1, MIOS, DCAF15,
TEX30, ELOVL6, TATDN2, KIF2A, SNAI2, PAK2, TSKS, TRMT44, SLC19A4P, ZDHHC13, TMSB10, UNC93B1, CTSZ, SPOUT1, IL36A, PITX3, TSPYL5, ZNF587, RSPH6A, ZNF112, TNFRSF1B, CFAP46, TCOF1, FBLN2, CHD3,
AANAT, CCN6, MACROH2A2, AKAP4, WDR62, CACNG5, SOX15, JTB, DHX58, SLC16A5, GNPTAB, EFHC1, SMARCA4, ADAMTS2, HGFAC, NT5M, PPP2R3B, CBX3, BICC1, BCAT2, ROPN1B, PDCD2, HOXA1, TFAP2A, OPLAH,
CADM1, MYO3A, KCND1, CAMK1D, VOPP1, F11, CPA1, FBXO24, RPGRIP1, SERPINB13, ZNF813, EIF4G3, SKI, IFT70A, WNT3, NCALD, ZMPSTE24, NSMF, MAVS, DNAJB12, FCER2, RANBP3, EGFR, ZPBP, TNFRSF13B,
CTRC, TRAF4, PRM2, APEH, FAM182A, RDH11, HLTF, IFT56, PHF7, NOTCH2, AQP6, BST2, VCX2, CASP8, MGAT3, SLC22A5, TNK2, SIRT4, EN1, ADGRB1, GRAMD2B, ATP6V0B, AKR1C1, MSMB, C4BPB,
DDRGK1, ARHGEF1, XPO1, CLOCK, TBP, IDH3G
